LJP006 HT29 24H-celastrol-10
Homo sapiens, Enrichr library LINCS L1000 Chem Pert

Set type: genes differentially expressed after treatment with a drug or compound
Resource: https://clue.io/

Up-regulated or higher (98):
ADM ALDH1A3 ANKRD10 ARC ARID4B ATF3 BASP1 BTG1 C6orf62 CCR7 CDH1 CDKN1A CEMIP2 CHORDC1 COTL1 CTSL DDIT3 DDIT4 DNAJB1 DNAJB4 DUSP1 DUSP2 DUSP5 EGR1 EGR3
FCMR FGF13 FHL2 FN1 FOS FOSB FOSL1 GADD45A GATA3 H2BC8 HBEGF HECA HERPUD1 HMGCS1 HMOX1 HSPA6 HSPB1 HSPD1 HSPH1 ID2 ID3 IER2 IER5 IGF1R IGHM
IGKC IGKV1-5 IGKV4-1 IGL IGLJ3 IGLV2-23 IL6 IL7R ISG20 ITGA6 JMJD6 JUNB KIF14 KLF10 KLF2 KLF4 KLHL24 MAFB MAFF MAP1LC3B MCL1 MSX1 MT1X MT2A NR3C1
NR4A1 NR4A3 PMAIP1 PPP1R15A PTCH1 RCAN1 RND1 RNMT SAT1 SERPINH1 SFN SIK1 SLC20A1 SLC2A3 SLC7A11 SNAI2 STK17A TGIF1 TIMP3 TNFAIP3 ZFAND5 ZFP36 ZFP36L1

Down-regulated or lower (32):
- ANXA4 (annexin A4)
- RNASE1 (ribonuclease A family member 1, pancreatic)
- PAPSS2 (3'-phosphoadenosine 5'-phosphosulfate synthase 2)
- PPA2 (inorganic pyrophosphatase 2)
- PON2 (paraoxonase 2)
- MAN1A1 (mannosidase alpha class 1A member 1)
- FGFR3 (fibroblast growth factor receptor 3)
- SKIC2 (SKI2 subunit of superkiller complex)
- MMP7 (matrix metallopeptidase 7)
- DERA (deoxyribose-phosphate aldolase)
- AGTR1 (angiotensin II receptor type 1)
- TMEM165 (transmembrane protein 165)
- SUV39H1 (SUV39H1 histone lysine methyltransferase)
- PDGFC (platelet derived growth factor C)
- QPCT (glutaminyl-peptide cyclotransferase)
- C2CD5 (C2 calcium dependent domain containing 5)
- ALOX5 (arachidonate 5-lipoxygenase)
- NMU (neuromedin U)
- IGFBP2 (insulin like growth factor binding protein 2)
- CA12 (carbonic anhydrase 12)
- PYCARD (PYD and CARD domain containing)
- LGR5 (leucine rich repeat containing G protein-coupled receptor 5)
- CHN2 (chimerin 2)
- NDP (norrin cystine knot growth factor NDP)
- GJA1 (gap junction protein alpha 1)
- MET (MET proto-oncogene, receptor tyrosine kinase)
- CAPZA2 (capping actin protein of muscle Z-line subunit alpha 2)
- DHCR24 (24-dehydrocholesterol reductase)
- NRIP1 (nuclear receptor interacting protein 1)
- CP (ceruloplasmin)
- DPYD (dihydropyrimidine dehydrogenase)
- DBI (diazepam binding inhibitor, acyl-CoA binding protein)
